Gene list: PVALB Interneuron Gene Module M17 From Cerebral Cortex PMID18849986
Species: Mus musculus
Database: Enrichr library HDSigDB Mouse 2021
Study: PMID:18849986
Set type: gene signatures collected for Huntington's disease research
Resource: https://www.hdinhd.org/

Genes (19):
- Asap2 (ArfGAP with SH3 domain, ankyrin repeat and PH domain 2)
- Stk39 (serine/threonine kinase 39)
- Esrrg (estrogen-related receptor gamma)
- Vmp1 (vacuole membrane protein 1)
- Hivep2 (human immunodeficiency virus type I enhancer binding protein 2)
- Ssr4 (signal sequence receptor, delta)
- Scn1a (sodium channel, voltage-gated, type I, alpha)
- Adam22 (a disintegrin and metallopeptidase domain 22)
- Fmr1 (fragile X messenger ribonucleoprotein 1)
- Dynlt3 (dynein light chain Tctex-type 3)
- Plcb1 (phospholipase C, beta 1)
- Efr3a (EFR3 homolog A)
- Uqcrb (ubiquinol-cytochrome c reductase binding protein)
- Kctd9 (potassium channel tetramerisation domain containing 9)
- Puf60 (poly-U binding splicing factor 60)
- Ddhd2 (DDHD domain containing 2)
- Entpd4 (ectonucleoside triphosphate diphosphohydrolase 4)
- Rcan2 (regulator of calcineurin 2)
- Eps15 (EGFR pathway substrate 15)
